Set: Actomyosin-Mediated Tension Uncoupled Respiration GSE109829 2
Species: Mus musculus
Database: Enrichr library RNAseq Automatic GEO Signatures Mouse
Study: GSE109829
Set type: genes differentially expressed between conditions of a GEO RNA-seq study

Up-regulated or higher (250):
Nnat, Lipa, Pik3r5, Cyba, Rgs14, Slc7a8, Selplg, Ncf2, Cfb, Plekha1, Nceh1, Pld3, Itgam, Serping1, Ctsb, Slco2b1, Lims2, Ctsl, Tmem106a, Ly6c1, Gda, Lyz2, Ccl9, Samsn1, Dnase2a,
Gab2, Tnfrsf11a, Atp6v0d2, Btk, Klhl6, Sirpa, Igfbp5, Tyrobp, Plekho1, Ctsc, Ifi27l2a, Antxr2, Bcl2a1b, Stxbp3, Ly6a, Cndp2, Tlr4, Il10rb, Lama2, Prelp, Cd84, Tlr13, Trf, Apobr, Ptafr,
Ptprj, Cryab, Emp3, Ctsh, Pid1, Anxa7, Itgax, Prkx, C1qb, Tnfrsf1b, Daglb, Eya2, H2-Aa, Ccl6, Tnxb, Cd74, St8sia4, Pla1a, Cln8, Cd48, Sod3, Itgb2, Smpdl3a, Serinc3, Ctsd,
Sgms1, Dock8, Irf5, Dusp1, Pik3cg, Wdr91, Ncf4, Reps2, Cd59a, Rab8b, Gas7, Nrros, Rassf4, Msr1, Wwp1, Slc38a12, Cyb5r4, Anpep, Cd302, Mrc1, Rnf130, Gm2a, H2-Ab1, Htra3, Vav1,
Man2b1, Trem2, H2-K1, Snx5, Paqr7, Cygb, Sla, Lhfpl2, P2rx4, Cerk, Cpq, Csf1r, Itm2b, Slc43a2, Gcnt1, Cd93, Slc11a1, Scn7a, Kctd12b, Zranb3, Adam8, Gpx1, Tm6sf1, Atf3, Epas1,
Pon2, Kcnk6, Cadm1, Lep, Myo1f, Sdc3, Plin2, Slamf9, Gpr137b, Syk, Abcd2, Apobec1, Robo4, Cd34, Dpt, Bcl2a1d, Klf4, Dcn, Ifi30, Hfe, Stx7, Lgals3, Gltp, Psmb8, Cd36,
Adam15, Cd52, P2rx7, Selenow, Arhgap18, Art3, Slc37a2, Lyn, Ubash3b, H2-T23, Stard8, Pcdh7, Tpd52, Tmem176a, Adgrf5, Cd44, Efr3b, Cd68, H2-D1, Flrt2, Lgmn, Prex1, Mmp12, H2-Eb1, Rarres2,
Ptprc, Adcy7, Itih5, Pdxk, Sash3, Galnt15, Tmt1a, Hspb7, Unc93b1, Arhgef6, Dock2, Pltp, Ggta1, Ptk2b, Abhd12, Sat1, Coro1c, Selenop, Ehd4, Sncg, Tpm3, Coro2a, C3ar1, Kcnab2, Fermt3,
Tsc22d3, Laptm5, Gng2, St6gal1, Myo1e, Gusb, Atp8b4, Lpxn, Cd300lb, Cyria, Adgre1, Slc28a2, Prcp, Clec4b1, Lum, Vsir, Pirb, Lcp1, Pip4k2a, Arap1, Ctss, Tmem45b, Mocos, Ablim1, Wdfy4,
Sh3bp2, Rab7b, Nckap1l, Rasal3, Mpeg1, Spi1, Tbxas1, Clec4a3, Efhd2, Cotl1, Plcl2, Wfs1, BC026585, Fes, Psen2, Icam1, Hpcal1, Alcam, Atp6v0a1, Entpd1, Gvin4, Cyth4, Slc48a1, Ctsz, Galc

Down-regulated or lower (250):
Aars1, Alad, Aldh1l2, Anln, Arhgef17, Asf1b, Aspm, Atad2, Atad5, Atm, Rad54l, Aurkb, Bahcc1, Baz1b, Brca2, Brwd1, Bub1b, Cad, Cbx2, Cbx5, Cchcr1, Ccn4, Ccna2, Ccnb1, Ccnb2,
Cdc20, Cdc25b, Cdc6, Cdc7, Cdca7, Cdca8, Cdh2, Cdk1, Cdk2, Cdkn2a, Cdt1, Cenpa, Cenpf, Cep192, Chaf1a, Chaf1b, Chtf18, Cish, Ckap2, Cks1b, Cks2, Col27a1, Crocc, Cry1, Csf1,
Ctc1, Cul7, Cxxc5, Dazap1, Dhfr, Diaph3, Dis3, Dlx2, Dnmt1, Dsn1, Dtl, Dut, Ect2, Ep400, Epb41l3, Espl1, Ezh2, Fanca, Fanci, Fbxo5, Fgd1, Fignl1, Foxc1, Foxg1, Foxm1,
Gabpb2, Glo1-ps, Gm10182, Gm10243, Gm15459, Gm21596, Gm5499, Gm8730, Grb10, H1f10, H2ax, Hcfc1, Hdac1-ps, Hells, Hjurp, Hmgb2, Hoxb9, Hoxc10, Rif1, Iqgap3, Irf4, Irs1, Khsrp, Kif11, Kif20a,
Kif22, Kif2c, Kif4, Kifc1, Kifc5b, Knl1, Kntc1, Ksr1, Kyat3, Lbr, Lig1, Lmnb1, Lox, Lpp, Lrig1, Lsm2, Mcm2, Mcm3, Mcm4, Mcm5, Mcm6, Mcm7, Mdc1, Med13l, Midn,
Mims1, Mms22l, Msh2, Msh6, Mtbp, Mthfd1l, Mybl2, Myh10, N4bp2, Ncam1, Ncapd2, Ncapd3, Ncapg2, Nek2, Nfil3, Npnt, Nptxr, Nrm, Nrn1, Nsd2, Nup107, Nup155, Nup188, Nup205, Pask,
Paxip1, Pfkm, Pimreg, Pitx2, Pkmyt1, Plekhh3, Plekhs1, Plk4, Pola1, Pola2, Pold1, Pole, Pom121, Ppara, Ppard, Ppm1l, Pprc1, Prim1, Ptx3, Racgap1, Rad54b, Rai1, Raver1, Rbfox2, Rbl1,
Rbm14, Rbpj-ps3, Pan2, Recql4, Rev3l, Rfc5, Rhobtb3, Rnps1-ps, Rpl34-ps1, Rpl35a-ps2, Rpl35a-ps3, Rpl35a-ps4, Rpl35a-ps6, Rps18-ps5, Rps18-ps6, Rps2-ps13, Rrm2, Rtel1, Sack1h, Samd1, Septin11, Sfrp2, Sgo1, Shmt1, Shmt2,
Slbp, Slc7a5, Slc9a5, Snai2, Snx25, Sox12, Spag5, Stat5a, Steap2, Suv39h1, Taf2, Tbx15, Tcea1-ps1, Tcf19, Tcf3, Tfdp1, Tfrc, Timeless, Tk1, Tmem201, Tmem72, Tmpo, Tnk2, Top2a, Topbp1,
Traf4, Trim59, Ttll4, Tyms, Ube2c, Uck2, Uhrf1, Unc5b, Ung, Usp37, Usp49, Utp20, Vcan, Vgll4, Vps13a, Wdhd1, Wdr90, Wnk4, Rad51, Zcwpw1, Zfhx4, Zfp503, Zfp687, Zic1, Zwilch
